Gene set: RXRA knockdown 96h A375
Species: Homo sapiens
Database: Enrichr library L1000 Kinase and GPCR Perturbations
Set type: genes differentially expressed after knockdown, knockout, mutation or overexpression of the named gene
Resource: https://clue.io/

Up-regulated or higher (300):
ABCD2, ACOXL, ADAMTS7, ADRA1A, AKAP1, AKIRIN2-AS1, ALAS1, ALX3, ANKRD36BP2, ANKS1B, AP4E1, ARFIP2, ARSF, ATF6, ATP1B4, ATP6V0A1, BLCAP, BOK, BPESC1, BTNL3, BTRC, C1orf50, C22orf46P, C3orf36, CACNA1S,
CDH15, CDH9, CDIP1, CELF3, CEP104, CES2, CFAP46, CFAP68, CHD9, CHPF2, CHRNA1, CHRNA4, CHRND, CNDP2, COPB2, CPLX2, CRX, CSF2, CTAGE11P, CTIF, CYP2U1, DAGLA, DECR1, DHODH, DMPK,
DMWD, DNAAF8, DNAI4, DOC2B, DRAP1, DRD3, DUSP21, DYNC1LI2, ELF5, ELK4, ELOA, ENTREP2, EPHA3, EPM2A, EPS15L1, EXOSC1, F2RL2, FAM174B, FAT1, FBXL18, FBXW10B, FEZF2, FLJ11292, FLJ11710, FLJ20712,
FLNC, FSCN2, FZD9, GAGE1, GAN, GDNF, GIPR, GJA9, GLRA3, GMEB2, GNAT1, GOLGA8G, GP6, GPC1, GPR22, GPR25, GPR68, GPR85, GREB1, GRID2, GRIN1, GRIN2B, GRM5, GRM7, H2AC15,
H2BC11, H2BC15, HERC2P3, HEXA-AS1, HIC1, HPS1, HR44, HRK, HSD17B10, ICMT, IFNA8, IFT54, IGF1R, IGF2BP2, IL18BP, INSL5, IRGQ, IST1, JMJD6, KATNIP, KCNH6, KERA, KHSRP, KIAA0509, KLHDC10,
KNL1, KPLCE, KRT19P2, LDHB, LINC00837, LINC02249, LLPH, LOC100093698, LOC100127886, LOC100130354, LOC100131298, LOC100134713, LOC100294145, LOC1720, LOC257152, LOC284244, LPAL2, LRCH1, LRRN2, LRTM1, LZTS1, MARK4, MDH2, MED25, MED9,
MGAT3, MIP, MMP28, MOGAT2, MROH9, MTHFD2, MTMR7, MYCBP, MYF5, MYH3, MYL4, MYO7B, MYOD1, MYOZ2, NCOA3, NDUFAF5, NECTIN1, NEU2, NEU3, NEUROG3, NFE2L1, NFKB2, NFKBIA, NOL10, NOVA2,
NPDC1, NPHP1, NPHS1, NPVF, NR2E3, NSUN7, NTN3, NUDT18, OCM2, OPRD1, OR2H2, OR3A1, OR7A10, OR7C1, OR7E87P, PAX4, PAX8, PCDHB17P, PCDHGA11, PDE6C, PDE7B, PDPK1, PGK2, PLA2G15, PLA2R1,
PLCH2, PLOD3, PMFBP1, POFUT2, POU1F1, PPARA, PPBPP2, PPP2CB, PPP2R5A, PREX2, PRO2964, PSKH1, PTPN1, PVT1, RAB9BP1, RAPSN, RBM6, RER1, RFPL1, RGS12, RGS6, RPS27A, RPS6KA6, RS1, S100A6,
SARDH, SCN2B, SEC14L5, SENP6, SIGLEC8, SLC19A4P, SLC25A4, SLC2A4, SLC35D1, SLC52A1, SMAD5-AS1, SMG7-AS1, SNTB2, SOX14, SP3P, SPAM1, SPATA2, SPATA31F2P, SPEF1, SPTLC3, SSTR3, ST8SIA2, STYK1, SYNPO2L, SYT5,
TACR1, TAPT1, TAS2R14, TBL1Y, TCF25, TCP10L, TECTA, TERF2IP, TEX13A, THAP3, THPO, TIGD6, TLL1, TM9SF2, TMEM222, TNKS, TNMD, TNPO2, TP53AIP1, TP53I11, TP63, TRADD, TRBV10-2, TRIM46, TRMT44,
TRPC3, TSGA10, TSKS, TUBA8, UBR4, VAC14, VENTXP1, VIM, VPS45, VSX1, VWA7, WSCD2, XKR8, ZBTB7A, ZFP36, ZFYVE9, ZNF224, ZNF235, ZNF3, ZNF484, ZNF79, ZNF80, ZNRF4, ZXDB, ZZEF1

Down-regulated or lower (300):
TRPC7, GTSE1, GLRA2, DDX46, TMEM106C, DCC, HDAC6, ZBTB3, SP1, PATZ1, LOC730227, FGF12, GJD2, GRK2, LLGL1, MRPL19, IQGAP1, OR2H1, CCNB2, RPL32, RPS10, MED20, CLIC4, CROCCP3, DOK1,
USP19, GAB1, RPL7A, RPS13, TWF2, MPP3, SUMO1, DAB1, PCMT1, FLOT1, CHEK2, PCDHA5, LOXL1, IARS2, HLA-DMA, TXNRD2, CHMP4A, STX10, UBE3B, NEDD8, KLF8, HLA-DOA, OR1F1, RPL41, OSBPL7,
ALG6, MMP16, BUB1B, AURKB, ULK4, RPS12, GSTM4, NUP54, HMG20B, LINC00474, ADAM22, MYT1, ROCK1, CD81, SHMT1, TOP2A, PLK1, NLRP1, MYO7A, HLA-DRB6, RPL21, KIF20A, PDCD2, RAB3D, OPRL1,
MYBL2, SLCO1A2, CHAF1A, EXOSC8, HJURP, STMN1, PLP2, LOC100287590, NAGA, TBX5, CEP192, STK3, MIS18A, USP22, CENPF, MOSPD2, KCNC3, BIRC5, S1PR2, THTPA, HDGFL3, DDX51, NACA, PIGO, SMC4,
ERCC6L, C11orf71, F2RL3, PRPF4, ADGRV1, NCAPH, PAFAH1B3, TAAR3P, SMIM8, TOP3A, NLE1, MKI67, ITSN1, COPA, MRPL12, H2AC4, ADCK2, GIT2, NRXN1, TEX13B, HPF1, KCNAB3, IGHG1, SLC11A2, MXD3,
NUP88, ADAM20, TSPY1, PLAC4, TRAIP, PRAMEF12, AMOT, ECD, EHMT2, STX2, NKX6-1, SUZ12, MED31, RACGAP1, CCNA2, ANP32E, KCNA2, RMND5B, PLA2G3, TPSD1, RFX2, ZNF614, HIF1A, DSN1, NCAPH2,
UBA3, AURKA, RAD51D, CDK1, CASR, GART, PRKAG2, PRKN, SOX2, TADA2A, ARNT, GALK1, RPL13A, PARP2, MGAT5, RPS3A, ANAPC15, MELK, TAF1, NHLRC2, AAAS, DCLK2, IRAK4, PLEKHA8P1, TBCD,
OR10H1, FAM76A, PCDHB1, LOC100130331, TAAR5, ZNF197, LOC80054, KIF4A, RPL24, OR7A17, CREBZF, RPS14, ILK, TROAP, TREX1, WASHC4, MRPS14, KCND1, SEC23IP, PSIP1, CRHR1, EEF1G, GABRR2, CETN3, NR2C1,
ONECUT1, GAS8-AS1, PPIL2, REG1CP, MSH6, BUB1, CLASP2, NCR1, ELP6, FRS3, ITGB5, PDE11A, ASIP, RPL10A, RPSA, LPGAT1, MYO9B, CENPA, KRT37, SNX6, RUNX2, CAMK1G, TUBA3C, USP33, RHOA,
CDC25C, ABCA11P, OR1A1, KIF2C, UBE2C, EPB41L4A-DT, ZNF480, CBL, SRSF1, TINF2, SPACA1, HSF2BP, TCEA2, HSPB1, CABP5, HACL2, AKT1, NPAS3, PXN, VPS26C, BRCA1, TIMELESS, DNM1L, BAG3, NCAPD2,
RNASEH2A, IKZF4, ERBB3, EEF1A1, CRYGA, KCNA10, GNPDA1, PPP1R2C, ECH1, EXTL3, ADAMTSL4, SOAT2, OR10C1, DSTNP2, LOC100131510, PRUNE1, TAF4, GTF2A2, TAS2R4, RBBP9, RPS4X, EPHA1, KIAA0586, LYPLA1, ACLY,
OSGEPL1, KIR3DX1, CSK, EFR3B, COASY, KRTAP5-9, RPS18, CHAF1B, CCNB1, ANGPT4, CALD1, GPN3, ATF1, LBR, PTGES3, BLTP3B, PBRM1, JADE2, AKR7A2, KIF18B, POU4F2, CRYBA4, KIF25-AS1, MRE11, IHH
